# Genes Up-Regulated In HD109Q Vs Normal GSE124664

Organism: Homo sapiens
Source: Enrichr library HDSigDB Human 2021
Set type: gene signatures collected for Huntington's disease research
Resource: https://www.hdinhd.org/

Genes (173):
PTPRN LGI4 PUDP C2CD4A AGAP1 WWTR1 TAS2R20 H3C15 PIR PIM1 ARHGAP11A SLFN11 BPNT2 STK3 JPX SLC4A10 EIF2S3 ANKRD7 MST1L MAP2K1 NANOGP8 TMEM132C PRKCQ NLGN4X OTOGL
RBMS2 LMOD1 ALG10 TAS2R33 RPH3AL PCDHB10 ZRSR2 CHRNA7 HLA-DOA RNF43 RBBP7 PDP2 DDX43 PIK3IP1 CEP112 XDH TEC GPC4 REPS2 PRKAA2 PIWIL2 HLA-DRA PDZK1 TSIX SMIM24
PCDHB16 SYAP1 TAS2R45 RUMY1 DEPTOR WDR72 SEC24B ELAVL4 SMN2 TDRD7 SYT15 ARFGEF3 LIMA1 DIAPH2 RUMY2 FAM107A PPM1K BAIAP2L1 ZFHX4 FRY RUMY3 GRPR CTPS2 MARS2 PHKA1
KLHL24 RFTN2 ACAT1 PLP1 PEX6 GRID2 AHSP TAS2R30 PARP12 LRP11 EIF2S3B TXLNG BBS2 NHS UVRAG AP1S2 WDR97 XIST ATP12A ZC3H6 ZFX MEIOB BIN1 ZRSR2P1 NLGN4Y
TRIM69 PIK3R1 CRIPTO HTR7 RSRC1 RDM1 GRTP1 RCN3 PITRM1 SLFN13 ACSM3 TRIM34 VLDLR TAS2R50 ZFP30 CHRFAM7A UBA1 RUMY4 NANOGP1 PI15 MST1 ZDHHC11 LRIG2 PPP1R16B KLF8
KLHL4 CREBRF TAS2R46 HECA AHCYL2 IQCB1 KLHL15 CLTRN XRRA1 H3C13 DBX2 OOEP SYT15B LPIN1 TAF4B ALG10B C3 NANOG PCDHB9 PLCB1 JAK1 LIMCH1 ATP8B3 ECHDC3 KIF3A
TAS2R36 TAS2R31 PDZK1P1 PHYHIP RENBP ATP10B SPESP1 TAS2R19 SMN1 POU6F2 STK39 SLC9A7 ELK4 H3C14 TAS2R43 ZDHHC11B ZP3 PCCB CRIPTO3 HSH2D IFIH1 DBT CDA

Study: GSE124664
